# STRA6

Organism: Homo sapiens
Source: CM4AI KOLF21J CRISPRi Gene Perturbation Atlas, Harmonizome

Up-regulated genes (264):
IL4I1, PSORS1C1, SGPP2, HRH3, UCN, PDCD1LG2, KCNT1, TDRD12, LHX2, ZNF547, COPS6, ARL11, PGBDF, TTC9B, DNAH8, DAO, RAD50, TRIM17, EPB41L4B, AJM1, FGFR2, SPMIP7, LMOD2, TEKT5, ING1,
AKR7L, TMEM184A, FOLR1, CXCL2, KRABD1, KCNJ4, GSDMA, TEX19, PCDHGB1, DOK2, FTCD, SERPINE3, CXorf65, SLC6A3, THOC3, SEL1L2, NHLH1, STEEP1, GRAP, C1orf146, BTG1, TGFB3, CYP8B1, CNGA2, SPEGNB,
MTHFD1, TRIM55, CXCL14, SPMIP1, MMP12, TMIGD3, FGF22, SLC23A3, ZNF589, SLC38A3, ENTPD4, MCHR2, RFPL2, SPDYE11, WDR6, OR52P1, HPS5, SIGLEC15, ZNF717, CCDC200, PHF12, PLGLB2, LY6G6C, SLC5A9, ERAP2,
MARVELD2, CAD, GRK7, GNGT2, JUNB, KIF4B, OR2AG1, TEKTL1, MPL, ISM2, RIN1, PARP3, RAI2, SULT1C4, FIMP1, FAM90A1, PCDHA2, ADGRG3, SLC35G6, AMH, C22orf31, PCDHGC3, PLAAT5, TMEM88, GPR150,
OXGR1, YIPF7, DCAF4L1, NPIPA5, CENPI, MTG2, FBXO40, MEX3B, LCT, USP1, HDAC11, CFI, UBE2U, DNAI1, SPATA45, DDX31, BICRA, GSTT4, PRB4, RGS9BP, ATP6AP1, CCL25, PCDHB8, FAM114A2, BNIP1,
OLFML1, CIMAP2, GGN, ATP7A, DICER1, HS3ST6, LOC122539214, NLRP3, TTLL10, RIN3, HEATR9, SPINK14, ISL1, DOP1B, RSPH10B, TBX20, FCGR2A, HDC, ANKRD36, NPY2R, BATF2, B4GALNT1, CD48, AANAT, IFIT1B,
GPR160, CEP68, SPC25, LDHC, TAL2, ELF4, OR10AG1, RIOX1, BGN, REEP4, CDC20B, SLC46A1, PATE4, VSTM2A, CCNG2, TAS2R4, SAG, MEPE, PORCN, RBM44, GPR157, SCN4A, SVOPL, ZW10, F2RL3,
C1orf105, EBF3, SFTPD, MILR1, SV2C, RHPN2, CCDC184, HSPB3, IDO2, CD22, GEMIN7, IP6K3, GPRC6A, RPA1, ABCG4, PROZ, STOML1, PCNX2, FAM9B, MUSK, KIRREL3, HTR3E, ICOSLG, ZNF470, FLACC1,
TMPRSS11D, AKR7A3, GOLGA6B, HORMAD2, BBS2, DGAT2L6, FOXD4L5, DDX43, H2AC11, PIK3R6, SMIM35, RAD23B, ABHD1, C16orf46, ARMCX5, UBE2L5, CGN, NELL1, PDCD4, ZC3HAV1, U2AF1, WFDC10A, C15orf62, LTBP2, DSG3,
ITGB7, ALDH1A1, PASD1, SPDYE6, SH3TC2, ZNF365, GATA1, CD160, SMIM38, ISLR2, DDT, RGPD4, FAM50B, SLCO1C1, ZNF655, TMPRSS2, DOCK10, TTLL2, GABARAP, RPL3L, ATP2B3, LMX1B, COPS7B, SHD, KCNJ9,
RGS11, CD248, TOPAZ1, MROH2A, DYNAP, SPHKAP, GNPDA2, GLOD5, HES3, DNAAF19, GALK2, PHOX2A, C11orf87, ERICH6B
